CPC013 SKB 24H-BRD-K68191783-10.0
Homo sapiens, Enrichr library LINCS L1000 Chem Pert

Set type: genes differentially expressed after treatment with a drug or compound
Resource: https://clue.io/

Up-regulated or higher (36):
- ATXN7L1 (ataxin 7 like 1)
- GPATCH8 (G-patch domain containing 8)
- ASMT (acetylserotonin O-methyltransferase)
- GRIN1 (glutamate ionotropic receptor NMDA type subunit 1)
- EPB41L1 (erythrocyte membrane protein band 4.1 like 1)
- GGA1 (golgi associated, gamma adaptin ear containing, ARF binding protein 1)
- PGAM1 (phosphoglycerate mutase 1)
- PRKAR1B (protein kinase cAMP-dependent type I regulatory subunit beta)
- SNHG20 (small nucleolar RNA host gene 20)
- NFX1 (nuclear transcription factor, X-box binding 1)
- PRKAR1A (protein kinase cAMP-dependent type I regulatory subunit alpha)
- PPAN (peter pan homolog)
- FIS1 (fission, mitochondrial 1)
- HLA-DMA (major histocompatibility complex, class II, DM alpha)
- DENR (density regulated re-initiation and release factor)
- BRF2 (BRF2 general transcription factor IIIB subunit)
- EHD1 (EH domain containing 1)
- EFNA5 (ephrin A5)
- DNAJC22 (DnaJ heat shock protein family (Hsp40) member C22)
- DDR1 (discoidin domain receptor tyrosine kinase 1)
- RUVBL1 (RuvB like AAA ATPase 1)
- USP22 (ubiquitin specific peptidase 22)
- CLN8 (CLN8 transmembrane ER and ERGIC protein)
- NOL7 (nucleolar protein 7)
- PRR5 (proline rich 5)
- COL19A1 (collagen type XIX alpha 1 chain)
- AAGAB (alpha and gamma adaptin binding protein)
- BRAP (BRCA1 associated protein)
- CPNE6 (copine 6)
- CDC42EP4 (CDC42 effector protein 4)
- COL4A3 (collagen type IV alpha 3 chain)
- ARHGAP22 (Rho GTPase activating protein 22)
- ADCY2 (adenylate cyclase 2)
- EEF1D (eukaryotic translation elongation factor 1 delta)
- ADGRB3 (adhesion G protein-coupled receptor B3)
- BHLHE40 (basic helix-loop-helix family member e40)

Down-regulated or lower (44):
- RARB (retinoic acid receptor beta)
- DOCK6 (dedicator of cytokinesis 6)
- RREB1 (ras responsive element binding protein 1)
- P2RY2 (purinergic receptor P2Y2)
- PPP1R7 (protein phosphatase 1 regulatory subunit 7)
- PATZ1 (POZ/BTB and AT hook containing zinc finger 1)
- WSB2 (WD repeat and SOCS box containing 2)
- WNT7A (Wnt family member 7A)
- PHKA1 (phosphorylase kinase regulatory subunit alpha 1)
- HK1 (hexokinase 1)
- NPEPL1 (aminopeptidase like 1)
- ARG2 (arginase 2)
- BMP2K (BMP2 inducible kinase)
- TEAD3 (TEA domain transcription factor 3)
- NPBWR2 (neuropeptides B and W receptor 2)
- ABCC6 (ATP binding cassette subfamily C member 6)
- HTR2C (5-hydroxytryptamine receptor 2C)
- HUS1 (HUS1 checkpoint clamp component)
- ASRGL1 (asparaginase and isoaspartyl peptidase 1)
- REEP4 (receptor accessory protein 4)
- ZNF443 (zinc finger protein 443)
- PRDM2 (PR/SET domain 2)
- TBC1D1 (TBC1 domain family member 1)
- KCNMA1 (potassium calcium-activated channel subfamily M alpha 1)
- NPHS2 (NPHS2 stomatin family member, podocin)
- DCSTAMP (dendrocyte expressed seven transmembrane protein)
- RPA1 (replication protein A1)
- PTMA (prothymosin alpha)
- FBXO9 (F-box protein 9)
- SLC27A3 (solute carrier family 27 member 3)
- BNIP3 (BCL2 interacting protein 3)
- TESK1 (testis associated actin remodelling kinase 1)
- ZNF329 (zinc finger protein 329)
- TAF4 (TATA-box binding protein associated factor 4)
- KAT8 (lysine acetyltransferase 8)
- NR3C1 (nuclear receptor subfamily 3 group C member 1)
- PPP1R14B (protein phosphatase 1 regulatory inhibitor subunit 14B)
- ATP5MJ (ATP synthase membrane subunit j)
- AGER (advanced glycosylation end-product specific receptor)
- GYS1 (glycogen synthase 1)
- HOXB8 (homeobox B8)
- SMYD3 (SET and MYND domain containing 3)
- NPHS1 (NPHS1 adhesion molecule, nephrin)
- RETREG2 (reticulophagy regulator family member 2)
